Set: LJP008 MCF7 24H-MK-1775-10
Species: Homo sapiens
Database: Enrichr library LINCS L1000 Chem Pert
Set type: genes differentially expressed after treatment with a drug or compound
Resource: https://clue.io/

Up-regulated or higher (38):
CDKN1A, CRYAB, CXCL11, CXCL12, CXCL9, DDB2, DDIT4, DDX3Y, DEGS1, ECI2, EIF1AY, EVI2B, FABP7, FOSL1, FST, GADD45A, GSTM3, HLA-DQA1, KDM5D, MIR22HG, MT1F, NRN1, NUPR1, PCCA, PEG3,
PHLDA2, PLAAT3, PTGS1, RNASE6, RNASET2, RPS27L, RPS4Y1, SLC1A4, SOX9, SQOR, TRIM22, TXNIP, ZMAT3

Down-regulated or lower (43):
- ABLIM1 (actin binding LIM protein 1)
- AKR1C3 (aldo-keto reductase family 1 member C3)
- BACE2 (beta-secretase 2)
- CCNF (cyclin F)
- CD24 (CD24 molecule)
- CDC45 (cell division cycle 45)
- CDCA4 (cell division cycle associated 4)
- CSRP2 (cysteine and glycine rich protein 2)
- DSCC1 (DNA replication and sister chromatid cohesion 1)
- DTL (denticleless E3 ubiquitin protein ligase adapter)
- EIF5A (eukaryotic translation initiation factor 5A)
- GINS2 (GINS complex subunit 2)
- GUSBP11 (GUSB pseudogene 11)
- HELLS (helicase, lymphoid specific)
- ID1 (inhibitor of DNA binding 1)
- IGHD (immunoglobulin heavy constant delta)
- IGHM (immunoglobulin heavy constant mu)
- IGKV1-5 (immunoglobulin kappa variable 1-5)
- IGKV4-1 (immunoglobulin kappa variable 4-1)
- IGL (immunoglobulin lambda locus)
- IGLJ3 (immunoglobulin lambda joining 3)
- IGLV2-23 (immunoglobulin lambda variable 2-23)
- ITGAE (integrin subunit alpha E)
- MAGEA3 (MAGE family member A3)
- MAGEA6 (MAGE family member A6)
- MCM2 (minichromosome maintenance complex component 2)
- MFAP2 (microfibril associated protein 2)
- NEAT1 (nuclear paraspeckle assembly transcript 1)
- PDLIM1 (PDZ and LIM domain 1)
- PLAC8 (placenta associated 8)
- POLE2 (DNA polymerase epsilon 2, accessory subunit)
- PRKCH (protein kinase C eta)
- ROBO1 (roundabout guidance receptor 1)
- SCGB1A1 (secretoglobin family 1A member 1)
- SERPINA1 (serpin family A member 1)
- SFTPA2 (surfactant protein A2)
- SFTPB (surfactant protein B)
- SFTPC (surfactant protein C)
- SPINK1 (serine peptidase inhibitor Kazal type 1)
- TFF3 (trefoil factor 3)
- TMEM176B (transmembrane protein 176B)
- XBP1 (X-box binding protein 1)
- XIST (X inactive specific transcript)
